Organism: Homo sapiens
Source: Enrichr library Table Mining of CRISPR Studies
Set type: hits from tables of published CRISPR screens

Genes (20):
- CKAP2L (cytoskeleton associated protein 2L)
- VEZF1 (vascular endothelial zinc finger 1)
- TUBG1 (tubulin gamma 1)
- DENND3 (DENN domain containing 3)
- COL6A3 (collagen type VI alpha 3 chain)
- NCLN (nicalin)
- MAP4 (microtubule associated protein 4)
- MED26 (mediator complex subunit 26)
- CCR2 (C-C motif chemokine receptor 2)
- RBM25 (RNA binding motif protein 25)
- ISG20L2 (interferon stimulated exonuclease gene 20 like 2)
- SCUBE3 (signal peptide, CUB domain and EGF like domain containing 3)
- NUP98 (nucleoporin 98 and 96 precursor)
- KDM4A (lysine demethylase 4A)
- HMCN1 (hemicentin 1)
- AFF3 (ALF transcription elongation factor 3)
- DAB2IP (DAB2 interacting protein)
- PLEKHG5 (pleckstrin homology and RhoGEF domain containing G5)
- TBATA (thymus, brain and testes associated)
- ZNF57 (zinc finger protein 57)

Gene list: Novo carrying mutations genes, PMC5343413 (Table2)
Study: PMC5343413
